CPC006 MCF7 6H-dorsomorphin dihydrochloride-10.0
Homo sapiens, Enrichr library LINCS L1000 Chem Pert

Set type: genes differentially expressed after treatment with a drug or compound
Resource: https://clue.io/

Up-regulated or higher (150):
- DKFZP434A062 (uncharacterized LOC26102)
- NUDT7 (nudix hydrolase 7)
- DECR2 (2,4-dienoyl-CoA reductase 2)
- ASS1 (argininosuccinate synthase 1)
- ACAA2 (acetyl-CoA acyltransferase 2)
- ITGA2B (integrin subunit alpha 2b)
- COPS7B (COP9 signalosome subunit 7B)
- PPP2R5D (protein phosphatase 2 regulatory subunit B'delta)
- ASCC1 (activating signal cointegrator 1 complex subunit 1)
- TAF4 (TATA-box binding protein associated factor 4)
- DDX31 (DEAD-box helicase 31)
- IFNW1 (interferon omega 1)
- ATP6V0A1 (ATPase H+ transporting V0 subunit a1)
- PNLIPRP2 (pancreatic lipase related protein 2 (gene/pseudogene))
- COX7C (cytochrome c oxidase subunit 7C)
- JUN (Jun proto-oncogene, AP-1 transcription factor subunit)
- EI24 (EI24 autophagy associated transmembrane protein)
- EIF4G2 (eukaryotic translation initiation factor 4 gamma 2)
- PRPF18 (pre-mRNA processing factor 18)
- ITGB4 (integrin subunit beta 4)
- IDH3B (isocitrate dehydrogenase (NAD(+)) 3 non-catalytic subunit beta)
- CEP76 (centrosomal protein 76)
- ZNF329 (zinc finger protein 329)
- ADCY9 (adenylate cyclase 9)
- HNRNPA3 (heterogeneous nuclear ribonucleoprotein A3)
- FGF18 (fibroblast growth factor 18)
- C2orf68 (chromosome 2 open reading frame 68)
- PPP3R1 (protein phosphatase 3 regulatory subunit B, alpha)
- TMEM156 (transmembrane protein 156)
- ABHD2 (abhydrolase domain containing 2, acylglycerol lipase)
- CCND2 (cyclin D2)
- CACTIN (cactin, spliceosome C complex subunit)
- ENTPD7 (ectonucleoside triphosphate diphosphohydrolase 7)
- CPD (carboxypeptidase D)
- PGRMC1 (progesterone receptor membrane component 1)
- INPP5B (inositol polyphosphate-5-phosphatase B)
- PPP1R10 (protein phosphatase 1 regulatory subunit 10)
- DDX28 (DEAD-box helicase 28)
- NR4A3 (nuclear receptor subfamily 4 group A member 3)
- CFH (complement factor H)
- NEU2 (neuraminidase 2)
- ATP2B1 (ATPase plasma membrane Ca2+ transporting 1)
- TSSK2 (testis specific serine kinase 2)
- COLGALT2 (collagen beta(1-O)galactosyltransferase 2)
- LOX (lysyl oxidase)
- TBC1D1 (TBC1 domain family member 1)
- ATXN10 (ataxin 10)
- NBR1 (NBR1 autophagy cargo receptor)
- HDGFL3 (HDGF like 3)
- HNF4A (hepatocyte nuclear factor 4 alpha)
- ADAM17 (ADAM metallopeptidase domain 17)
- TRIM13 (tripartite motif containing 13)
- ERG (ETS transcription factor ERG)
- ZNF148 (zinc finger protein 148)
- ODR4 (odr-4 GPCR localization factor homolog)
- C2orf72 (chromosome 2 open reading frame 72)
- ITCH (itchy E3 ubiquitin protein ligase)
- ESD (esterase D)
- CEP68 (centrosomal protein 68)
- H2BC4 (H2B clustered histone 4)
- MIA2 (MIA SH3 domain ER export factor 2)
- AMDHD2 (amidohydrolase domain containing 2)
- ID3 (inhibitor of DNA binding 3)
- AHCYL2 (adenosylhomocysteinase like 2)
- DDB2 (damage specific DNA binding protein 2)
- CST6 (cystatin E/M)
- CLCN4 (Cl-/H+ antiporter 4)
- P4HA2 (prolyl 4-hydroxylase subunit alpha 2)
- KCNMA1 (potassium calcium-activated channel subfamily M alpha 1)
- ULK2 (unc-51 like autophagy activating kinase 2)
- TCP10L (t-complex 10 like)
- UBQLN2 (ubiquilin 2)
- APOA1 (apolipoprotein A1)
- ANGPT2 (angiopoietin 2)
- PTMA (prothymosin alpha)
- OLFML2B (olfactomedin like 2B)
- ASRGL1 (asparaginase and isoaspartyl peptidase 1)
- CPA1 (carboxypeptidase A1)
- KAT8 (lysine acetyltransferase 8)
- TP53AIP1 (tumor protein p53 regulated apoptosis inducing protein 1)
- IGF2R (insulin like growth factor 2 receptor)
- KNL1 (kinetochore scaffold 1)
- NR2F6 (nuclear receptor subfamily 2 group F member 6)
- SYNRG (synergin gamma)
- PKP3 (plakophilin 3)
- PRR16 (proline rich 16)
- ID4 (inhibitor of DNA binding 4)
- ALDH7A1 (aldehyde dehydrogenase 7 family member A1)
- NEMP1 (nuclear envelope integral membrane protein 1)
- ZNF821 (zinc finger protein 821)
- PTPRC (protein tyrosine phosphatase receptor type C)
- PNP (purine nucleoside phosphorylase)
- MAB21L1 (mab-21 like 1)
- BCKDHB (branched chain keto acid dehydrogenase E1 subunit beta)
- C2CD2L (C2CD2 like)
- BRD4 (bromodomain containing 4)
- KIR3DL1 (killer cell immunoglobulin like receptor, three Ig domains and long cytoplasmic tail 1)
- MAPKBP1 (mitogen-activated protein kinase binding protein 1)
- AK2 (adenylate kinase 2)
- RIPOR1 (RHO family interacting cell polarization regulator 1)
- CPA2 (carboxypeptidase A2)
- TANK (TRAF family member associated NFKB activator)
- EFR3B (EFR3 homolog B)
- ADH5 (alcohol dehydrogenase 5 (class III), chi polypeptide)
- ZNF862 (zinc finger protein 862)
- ZNF83 (zinc finger protein 83)
- ENSA (endosulfine alpha)
- CYP1A2 (cytochrome P450 family 1 subfamily A member 2)
- COPZ1 (coat protein complex I subunit zeta 1)
- GLUL (glutamate-ammonia ligase)
- H2BC8 (H2B clustered histone 8)
- RAD50 (RAD50 double strand break repair protein)
- NR0B1 (nuclear receptor subfamily 0 group B member 1)
- KDM4C (lysine demethylase 4C)
- KCNK15 (potassium two pore domain channel subfamily K member 15)
- IFNGR1 (interferon gamma receptor 1)
- C11orf71 (chromosome 11 open reading frame 71)
- KCNA3 (potassium voltage-gated channel subfamily A member 3)
- PNOC (prepronociceptin)
- DOCK9 (dedicator of cytokinesis 9)
- HSPA1L (heat shock protein family A (Hsp70) member 1 like)
- CD44 (CD44 molecule (IN blood group))
- C1orf56 (chromosome 1 open reading frame 56)
- KAZALD1 (Kazal type serine peptidase inhibitor domain 1)
- NR2E3 (nuclear receptor subfamily 2 group E member 3)
- NR0B2 (nuclear receptor subfamily 0 group B member 2)
- CLCNKB (chloride voltage-gated channel Kb)
- CARMIL1 (capping protein regulator and myosin 1 linker 1)
- PRCP (prolylcarboxypeptidase)
- DICER1 (dicer 1, ribonuclease III)
- ADRA1A (adrenoceptor alpha 1A)
- ADRB3 (adrenoceptor beta 3)
- CENPS (centromere protein S)
- RENBP (renin binding protein)
- MAP4K5 (mitogen-activated protein kinase kinase kinase kinase 5)
- HGD (homogentisate 1,2-dioxygenase)
- NTRK2 (neurotrophic receptor tyrosine kinase 2)
- ARHGAP32 (Rho GTPase activating protein 32)
- CLU (clusterin)
- CCDC59 (coiled-coil domain containing 59)
- PROM1 (prominin 1)
- ARL4C (ARF like GTPase 4C)
- TAF1A (TATA-box binding protein associated factor, RNA polymerase I subunit A)
- LILRB3 (leukocyte immunoglobulin like receptor B3)
- PUM3 (pumilio RNA binding family member 3)
- KAZN (kazrin, periplakin interacting protein)
- COPS8 (COP9 signalosome subunit 8)
- RAMP2 (receptor activity modifying protein 2)
- CR2 (complement C3d receptor 2)
- ADCYAP1 (adenylate cyclase activating polypeptide 1)

Down-regulated or lower (183):
ARL6IP4, GGA1, ASB1, SESN1, DCAF8, JMJD6, STAT1, EDNRB, CEP85, COPB2, KLF9, FCGBP, LPGAT1, AKAP13, ATIC, DR1, NUP93, FTCD, LIPA, ERAP1, HROB, DMAC2L, SFN, BSPRY, DUSP1,
SLC38A6, IQGAP1, PFKL, CYP4A11, GEMIN4, GHITM, FLNB, ADORA1, PSMD2, ADSL, BACH1, PHGDH, GOSR1, GPR161, FUBP3, CSF3, DDX19A, GGTLC2, SLC30A10, AGK, CREBBP, HOXD10, CEP131, DBI, PLAAT1,
HAND2, ACRV1, PUM2, ALDOC, DSCC1, FCAR, CGGBP1, ATP2C1, PCM1, AQP4, FAM13A, ASMTL-AS1, AOAH, KCNH1, ATP9A, MAP3K4, CAMKK2, EPB41L1, RAC2, ARSB, SLC25A14, CACNB3, SLC29A1, EGFR, DNAJA3,
CCN2, ZNF586, PLP1, HADHA, GFER, EED, HDGFL3, ADCY2, CALM1, CD3G, CAPRIN1, GINS3, DEPDC5, RPN1, COMT, PLS3, FPR3, EID1, KHDC4, FAM162A, ARG2, DYRK1A, CCDC40, FFAR3, PTPRA,
GNPDA1, CTRL, RIPOR2, DEGS1, CDH1, NOSIP, ATP8B4, ANGPTL2, CAPNS1, CAMK1G, NRAS, CTSH, GAP43, SGCB, KIF14, DLEU1, DPP6, PTK2B, FDFT1, CYP27B1, AQR, HS3ST1, TRAPPC6A, AGRP, ARID3B,
NPC1, CBR3, GRM1, SSTR3, MYRF, ADAM11, KLHL21, HFE, CROCC, AUH, ACAT1, CCT8, DHRS2, PLSCR4, EML3, IPO13, EIF2B1, STAT5B, HLA-B, AFF1, COPS7A, CLDN11, AVPR1A, CMKLR1, BBS9,
MYO10, IGHM, CTSD, BMP7, GOSR2, OXA1L, EIF4A1, CCNT2, ARL1, CREBZF, ABLIM1, ANKMY1, RNASEH2A, AQP3, SLC22A1, GPX7, HCN2, TSPAN3, CLASP2, CHTOP, GNA12, FKBP4, CSH1, BABAM2, GNAS,
AFM, ARHGAP25, DSCR4, CD4, CDC25B, ADCK2, SRPK3, HSP90AB1
